Organism: Homo sapiens
Source: Enrichr library LINCS L1000 Chem Pert
Set type: genes differentially expressed after treatment with a drug or compound
Resource: https://clue.io/

Up-regulated or higher (64):
- HSPH1 (heat shock protein family H (Hsp110) member 1)
- MELK (maternal embryonic leucine zipper kinase)
- ABCA1 (ATP binding cassette subfamily A member 1)
- KNOP1 (lysine rich nucleolar protein 1)
- POU4F2 (POU class 4 homeobox 2)
- CEND1 (cell cycle exit and neuronal differentiation 1)
- DVL1 (dishevelled segment polarity protein 1)
- FNBP1 (formin binding protein 1)
- ABAT (4-aminobutyrate aminotransferase)
- IGFBP1 (insulin like growth factor binding protein 1)
- PHGDH (phosphoglycerate dehydrogenase)
- IRF5 (interferon regulatory factor 5)
- ABI2 (abl interactor 2)
- NRXN2 (neurexin 2)
- KLHL21 (kelch like family member 21)
- ADH5 (alcohol dehydrogenase 5 (class III), chi polypeptide)
- COPZ1 (coat protein complex I subunit zeta 1)
- MPC2 (mitochondrial pyruvate carrier 2)
- MVB12B (multivesicular body subunit 12B)
- ARL2BP (ARF like GTPase 2 binding protein)
- PPWD1 (peptidylprolyl isomerase domain and WD repeat containing 1)
- F7 (coagulation factor VII)
- LOXL1 (lysyl oxidase like 1)
- CLOCK (clock circadian regulator)
- ALDH1L1 (aldehyde dehydrogenase 1 family member L1)
- HSP90B1 (heat shock protein 90 beta family member 1)
- EP300 (EP300 lysine acetyltransferase)
- ACAA2 (acetyl-CoA acyltransferase 2)
- NMT1 (N-myristoyltransferase 1)
- ALX3 (ALX homeobox 3)
- PLEKHH3 (pleckstrin homology, MyTH4 and FERM domain containing H3)
- NUP62 (nucleoporin 62)
- LHX1 (LIM homeobox 1)
- ATP6V0A2 (ATPase H+ transporting V0 subunit a2)
- CD81 (CD81 molecule)
- DNPH1 (2'-deoxynucleoside 5'-phosphate N-hydrolase 1)
- ZNF586 (zinc finger protein 586)
- GRID2 (glutamate ionotropic receptor delta type subunit 2)
- AMMECR1 (AMMECR nuclear protein 1)
- DICER1 (dicer 1, ribonuclease III)
- CLN3 (CLN3 lysosomal/endosomal transmembrane protein, battenin)
- AURKA (aurora kinase A)
- CORO1A (coronin 1A)
- AMIGO2 (adhesion molecule with Ig like domain 2)
- AMZ2 (archaelysin family metallopeptidase 2)
- CYCS (cytochrome c, somatic)
- ALDH3B1 (aldehyde dehydrogenase 3 family member B1)
- PTK2B (protein tyrosine kinase 2 beta)
- CASKIN2 (CASK interacting protein 2)
- NR0B1 (nuclear receptor subfamily 0 group B member 1)
- COMMD4 (COMM domain containing 4)
- ANKRD12 (ankyrin repeat domain 12)
- NUDT2 (nudix hydrolase 2)
- FDFT1 (farnesyl-diphosphate farnesyltransferase 1)
- GOLGA2 (golgin A2)
- BFSP2 (beaded filament structural protein 2)
- FLAD1 (flavin adenine dinucleotide synthetase 1)
- DHFR (dihydrofolate reductase)
- DPY19L2P2 (DPY19L2 pseudogene 2)
- ARID1A (AT-rich interaction domain 1A)
- APOA1 (apolipoprotein A1)
- KNG1 (kininogen 1)
- DMAC2 (distal membrane arm assembly component 2)
- PMAIP1 (phorbol-12-myristate-13-acetate-induced protein 1)

Down-regulated or lower (124):
AASDHPPT, ACOT7, ADD3, ALMS1, ANXA11, AOX1, APEH, APMAP, APOE, ARHGAP33, ARHGDIA, ARHGEF7, ARID5B, ASB4, ASCL1, ASGR2, ASPH, ASPN, ATP5MJ, ATP5PF, ATP9A, ATXN1, B3GAT3, BAD, BAHCC1,
BBLN, BBS4, BHLHE41, BMP7, BRD3, C1orf115, CACNA1I, CASP8AP2, CCL18, CCND2, CD163, CD7, CDC14B, CDC40, CELSR3, CEP104, CERS4, CETN3, CGREF1, CIAO3, CLEC7A, CLN3, CLPP, CNOT8, CTNND1,
CYP2A7, DEGS1, DENR, DHRS2, DHX38, DYRK1B, DYRK4, EDN1, EIF5A, ELF5, EMC7, EMX1, ENPP1, EVL, FAM149B1, FAM163A, FLI1, FLOT1, FOXC2, GDNF, GM2A, GNG5, GOLGA1, GRM5, H2BC5,
HBB, HLA-DRA, IFI44L, IFNA2, IL4R, INO80B, ITGA8, KIF5C, KIR3DX1, L1CAM, LLPH, LRRC15, MTCL1, NMI, NOS2, NR3C1, NR3C2, NRIP1, NUMA1, NUP133, OTUB1, OXA1L, PAK6, PHKB, PLOD3,
PPAT, PPP1R17, QTMAN, RAB27A, RADX, RHOA, RNF19A, SGF29, SLC22A17, SLC35F2, STAT1, STAT5B, STUB1, TCF3, TGFB1, TGOLN2, TICAM1, TMEM230, VPS28, ZDHHC6, ZNF329, ZNF821, ZNF83, ZNF862

Gene list: CPC014 PHH 24H-s1142-10.0
